Set: CPC012 HT29 6H-BRD-K36031023-10.0
Species: Homo sapiens
Database: Enrichr library LINCS L1000 Chem Pert
Set type: genes differentially expressed after treatment with a drug or compound
Resource: https://clue.io/

Up-regulated or higher (10):
- ARHGAP26 (Rho GTPase activating protein 26)
- CCDC92 (coiled-coil domain containing 92)
- FBXL6 (F-box and leucine rich repeat protein 6)
- NOP14-AS1 (NOP14 antisense RNA 1)
- PLSCR1 (phospholipid scramblase 1)
- RFC5 (replication factor C subunit 5)
- TIPARP (TCDD inducible poly(ADP-ribose) polymerase)
- VPS26C (VPS26 endosomal protein sorting factor C)
- ZNF83 (zinc finger protein 83)
- ZNF84 (zinc finger protein 84)

Down-regulated or lower (23):
- CRYGC (crystallin gamma C)
- SPICE1 (spindle and centriole associated protein 1)
- PGGT1B (protein geranylgeranyltransferase type I subunit beta)
- INHBE (inhibin subunit beta E)
- ASPN (asporin)
- KLHDC8A (kelch domain containing 8A)
- PRKX (protein kinase cAMP-dependent X-linked catalytic subunit)
- KCNK5 (potassium two pore domain channel subfamily K member 5)
- ZXDB (zinc finger X-linked duplicated B)
- ANGEL2 (angel homolog 2)
- PPP2R5B (protein phosphatase 2 regulatory subunit B'beta)
- PIGH (phosphatidylinositol glycan anchor biosynthesis class H)
- PPFIBP2 (PPFIB scaffold protein 2)
- PGM5 (phosphoglucomutase 5)
- PYY (peptide YY)
- NRXN2 (neurexin 2)
- ANAPC5 (anaphase promoting complex subunit 5)
- CRYGB (crystallin gamma B)
- SIGLEC8 (sialic acid binding Ig like lectin 8)
- KIAA0894
- KBTBD11 (kelch repeat and BTB domain containing 11)
- PPP2R5C (protein phosphatase 2 regulatory subunit B'gamma)
- ASB4 (ankyrin repeat and SOCS box containing 4)
